Organism: Rattus norvegicus
Source: Enrichr library DrugMatrix
Set type: genes differentially expressed in rat or human cells and tissues after a compound
Resource: https://ntp.niehs.nih.gov/drugmatrix/

Up-regulated or higher (311):
Dstn, Eef1g, Irf1, Dcn, Tubb4b, Ivns1abp, Pacc1, Ctsd, Cxcl16, Tmem176a, Arf4, Pdia3, Smad5, Wls, Rpl12, Krt7, Cops9, Sert1, Selenof, Rad23b, Nherf1, Shisa5, Cox7a2l, Fblim1, Cp,
Tram1, Phldb1, Rarres2, Cltc, Btf3, Adora3, C1qb, Serpina10, Pnp, Pgrmc1, Cstb, Commd8, Rps20, Cd63, Ssr2, Anxa5, HIST1H4B, Fnbp4, Sypl1, Sdcbp, C1qbp, Slc16a1, Rdh10, G0s2, Gja1,
Col18a1, Maf1, Scoc, Dusp7, Akt1, Pcbp1, Emc10, Picalm, Glod5, Tpm4, Loxl1, Gga3, Tmed10, Trim28, Zfp36l2, Csrp1, Mrpl17, RT1-Da, Clu, Id3, Cfl1, Psma1, Psmb10, Flna, Prdx1,
Agrn, Nek6, C2, Thada, Epcam, Pxmp4, Vmp1, Hsbp1, Cxcl10, Rbis, Pttg1ip, Slc2a2, Gpat4, Tmem205, Tacr1, Rps5, Spp1, Rpl10, Tagln, S100a16, Eif4a1, Cnpy3, Slc34a2, Smtnl2, Apoe,
Cd44, Snrpel1, Gpnmb, Cotl1, Bzw1, Tln1, Rnaset2, Marcksl1, Cyp2e1, Rpl6, Tmem14c, Nrep, Hdac1, Tmem50a, Gatm, Lgals3bp, Marcks, Septin2, Stmn1, Rfk, Rbbp7, Itm2c, Perp, Ldhal1, Hnrnpk,
Rhog, Rpl23, Calb1, Ctsl, Rhoc, Nedd4, Mgp, Usp5, Cbfb, Col6a1, Havcr1, Hao2, Tgm2, Sdhd, Tubb5, Prdx2, Rpl29, Tpm2, LOC100910973, Tspan3, Slc31a2, Npm1, Ccl2, Sf3b2, RT1-DMb,
Cd53, Fbln5, Tceal8, Tnc, Cxcl11, Uhrf2, Rab5if, Spon1, Plac8, C1qc, Rps3a, Slc38a2, Gabarap, Fem1b, P4hb, Samd9, Rack1, Sptbn1, Col4a1, Srp72, Slc25a3, Cltrn, Rpsa, Irf7, Itgb1,
Sostdc1, Pecr, Tspan8, Samm50, Rps19, Rps11, Rps8, Myof, Atp5mc2, Tgif1, Ldha, Canx, Hmgn3, Plbd2, Ppp1r9b, Serping1, Gdi2, Lrpap1, Vps25, Glul, Slpi, Cdc42, Ybx1, Lcp1, Atp5f1d,
Mpp1, Fcgr3a, Fkbp1a, Fmo3, Rpl39, Folr1, Gpx2, Rab11a, Rps10, Ywhah, Acta2, Clec4a3, Arap1, Shank3, Ltbp4, Ccl6, Sh3bgrl3, Plau, Tpt1, Srsf5, Arl6ip5, Myadm, Lamp1, Tnfrsf12a, Agxt2,
Tuba1b, Lyz2, Vps29, Ndrg1, Pnrc2, Zfp36l1, Arhgdib, Wipf1, Tagln2, Pabir1, Plec, Cdc50a, Rps17, Pon2, Plpp2, Adamts1, Rpl10a, Map3k12, Eef1b2, Nr2f2, Uso1, Unc93b1, Gstt3, Cnp, Ppp2r1b,
Tmed9, Glmp, Sec11a, Ap2m1, Prkab1, Myh9, Copa, Cisd1, Vim, Rassf5, Npc2, Aif1, Col6a3, Ninj1, Gda, Rab11b, Dnpep, Gclc, C1qa, Sec23b, Ddx1, Arf5, Copz1, Slc25a10, Nisch,
Dek, Sparc, Ran, Hnrnpa1, Pcolce, Phb2, Rpl32, Spns1, Hmgn1, Ccdc80, Srsf11, Tmed2, Tprg1l, Cd74, Fh, Selenow, Ppp1r18, Gpx3, Cxxc5, Nme2, Tnfsf12, Lage3, Lcn2, Bsg, Tyrobp,
Rangrf, Coa5, Rps15, Tsc22d1, Serpina3n, Septin4, Psme1, Skap2, Fhl2, Sae1, Ibsp

Down-regulated or lower (289):
Abhd14a, Acaa1b, Acaa2, Acadl, Acadm, Acat1, Acox1, Acsm2, Acss2, Acy1, Adh1c, Auh, Ahcy, Aifm1, Ak3, Akap17a, Akr1a1, Akr1b1, Akr7a3, Amfr, Ankrd13c, Anpep, Anxa1, Apcs, Apoo,
Arrb2, Aspa, Aspg, Atp1b1, Atp5f1a, Atp5f1c, Atp5mc1, Atp5mf, Atp5po, Atp6ap2, Atp6v1a, Atp6v1c2, Avpr2, Bag3, Bckdhb, Bdh2, Bkgd, Bmal1, Bola1, Bpnt1, Bri3, C13h1orf115, C13h1orf116, Ca2, Calml4,
Cdo1, Ces1e, Chd1l, Cisd3, Clp1, Clpx, Cmbl, Cndp1, Comt, Coq7, Cox7b, Cpeb4, Cpt1b, Creg1, Cryab, Cryz, Csad, Cwc27, Cxcl12, Cyb5a, Cycs, Dab2ip, Dao, Dcxr, Ddc,
Ddit4l, Defb1, Depp1, Dio1, Dlc1, Dpp4, Echs1, Egf, Ehhadh, Enpep, Epb41l5, Ephx2, Espn, Etfb, Ethe1, Etnk1, Ezr, Fahd2a, Fbp1, Fbxo9, Fkbp5, Fmc1, Fmo1, Fn3k, Fth1,
Fxyd2, G6pc1, Gadd45a, Gbe1, Gc, Gclm, Ggh, Gldc, Glyatl2, Gng13, Gnmt, Grhpr, Gsta2, Gsta3, Gstp1, H1f0, Haao, Hadhb, Hbs1l, Hdac6, Herpud1, HIAT1, Hmgb1, Hnmt, Hspa5,
Hspa8, Hspb6, Hspe1, Igfbp3, Igfbp5, Immt, Ip6k1, Ipmk, Kank1, Kcna2, Khk, Kifc1, Klc1, Klf15, Klf9, Klk1b3, Kmo, L3hypdh, Ldhb, Ldhd, LOC103690178, LOC494529, LOC690109, Lrp2, Luc7l2,
Macrod1, Mccc1, Mcee, Mcrip2, Mdh2, Mfn2, Mif, Minpp1, Mpc1, Mpst, Mrpl28, Mrps35, Mrps7, Msl2, Mtarc2, Nat8f3, Ndufa3, Ndufa5, Ndufaf8, Ndufb10, Ndufb11, Ndufb5, Ndufb7, Ndufb8, Ndufs7,
Ndufv2, Nipsnap1, Nit1, Nit2, Nlrp6, Nnt, Nr1h4, Nudt4, Nupr1, Odc1, Osgin1, Pah, Papss2, Pbld1, Pcca, Pccb, Pck1, Pcna, Per1, Pgam1, Pgcka1, Pi4ka, Plpp3, Pmpca, Pnpla2,
Pnpt1, Ppp1r1a, Ppp1r1b, Prkar2a, Prkcz, Prlr, Prodh1, Prodh2, Psat1, Ptcd3, Ptgds, Pxmp2, Pyroxd2, Rab17, Rab29, Rapgef5, Rbm10, Rbp1, Rbpms2, RGD1564906, Rhcg, Rida, Rin2, Rps6, S100a1,
Sat2, Sdhb, Selenbp1, Selenop, Slc17a5, Slc19a1, Slc22a12, Slc22a2, Slc25a25, Slc25a30, Slc25a33, Slc25a4, Slc39a8, Slc3a1, Slc45a3, Slc4a4, Slc6a18, Slc7a12, Slc7a7, Slco1a1, Sod1, Spp2, St3gal6, Sub1, Sult1a1,
Dst, Tbca, Tcea3, Tceal9, Tcf12, Tff3, Tgoln2, Thap3, Thnsl2, Tmem116, Tmem150a, Tmem252, Tmem254, Tmem256, Tmem50b, Tmlhe, Tns1, Tpcn1, Trak1, Tsc22d3, Tsc22d4, Tsku, Txn1, Txnip, Ubl3,
Ufsp2, Umod, Upb1, Uqcrh, Urod, Use1, Usp2, Vapb, Vdac2, Vdac3, Vegfa, Wbp1l, Xylb, Zfp541

Set: Tobramycin-40 mg/kg in Saline-Rat-Kidney-28d
